# CPC001 HA1E 24H-jak3 inhibitor i-10.0

Organism: Homo sapiens
Source: Enrichr library LINCS L1000 Chem Pert
Set type: genes differentially expressed after treatment with a drug or compound
Resource: https://clue.io/

Up-regulated or higher (46):
ZNF10, TAF6, FAM120A, PTMA, RBKS, ZNHIT6, LYST, LMX1B, CPOX, ARSD, INPP5B, AKAP9, MLNR, TCTN3, SIGLEC8, ITGBL1, OR10J1, PRAMEF11, NPAS2, H2AX, SNTB2, MACF1, NFIB, CYP2E1, ITGA2B,
AMPD2, CASKIN2, ABCA1, PGRMC1, ZNHIT2, NR4A2, MAP7D3, MAPRE3, IL6ST, ZNF79, LOC100508797, CALU, CPNE6, KDM5B, ZNHIT3, GBE1, MFNG, ZNF787, ZNF783, ZP2, SPICE1

Down-regulated or lower (50):
XBP1, NFIB, SLC14A2, CNPPD1, DNAL4, CEBPE, AP1M2, ADCY2, BATF, GSTZ1, SEC22B, APC, PTPN1, APBA1, CEP135, REX1BD, CRLF2, CCL8, BGN, REEP4, SGCB, ASAP3, DSCR4, NTRK2, DSG2,
GNAS, YJU2, CYP51A1, APOE, ARIH1, EIF4ENIF1, APC2, CPNE6, CENPS, FAM149B1, CD69, GAPDH, ZWINT, CORIN, GUCY1B1, BRD4, CEACAM5, CCR9, ZSCAN5A, CLDN7, ATP5PO, ILK, CLPP, BMP10, PPP1R17
